# BRD-K50011261

Organism: Homo sapiens
Source: Harmonizome dataset LINCS L1000 CMAP Chemical Perturbation Consensus Signatures
Set type: small molecule perturbation
Association: gene-small molecule associations by differential expression of gene following small molecule perturbation
Measurement: gene expression by L1000 assay

Increased expression (4):
- KIF14 (kinesin family member 14)
- CDH3 (cadherin 3)
- CHEK1 (checkpoint kinase 1)
- IGSF3 (immunoglobulin superfamily member 3)

Decreased expression (5):
GAPDH, EBNA1BP2, NOX1, UBFD1, DOLK
